# Decitabine_HepG2/C3A

Organism: Homo sapiens
Source: Harmonizome dataset Tahoe Therapeutics Tahoe 100M Perturbation Atlas
Set type: drug perturbation
Association: gene-drug perturbation associations by differential expression of gene following drug perturbation
Measurement: gene expression by RNA-seq

Decitabine perturbation in HepG2/C3A cell line (Tahoe Therapeutics)

Increased expression (100):
SERPINA1, APOB, SERPINE1, C3, HSP90AB1, LOC112694756, GPC3, SERPINA3, FN1, RPL3, MYH9, DSPP, SDC4, ENO1, FBF1, TPT1, EEF2, VPS54, NKD1, ACSL4, A2M, TM4SF1, HSP90B1, TF, RPS6,
SFTPA2, ZMYND8, PRRC2C, HSPD1, ITGA2, CPE, AFDN, GPAM, ITGB1, LYZ, PLEC, ELL2, MAP4K4, MRTFA, TPM4, PEG3, MATR3, ENAH, PABPC1, BCL2L1, RPLP0, SNX9, RPL9, TNFAIP3, ARHGAP5,
MDM2, DSTN, ARHGEF18, MARCKS, AKAP12, ACTN4, SETD5, KPNB1, CCL20, EIF3A, KTN1, PTPN12, APLP2, HIF1A, RTN4, YWHAZ, KIF5B, CFB, SMURF1, WDR45B, UBC, PTBP3, PERP, ECE1, TGFBR2,
HNRNPA1, NFKBIA, PSMD2, SVIL, PNRC1, LYPLA1, YAP1, RPL35A, ATP1A4, IFNGR1, NUCKS1, UBE2B, UBE2D2, DEK, PHIP, RPLP1, ARHGAP9, NDUFV2, ADAR, ZFR, AKAP9, LSM14A, OSMR, TM9SF3, FAT1

Decreased expression (100):
IGF2, PLCB1, GBE1, MT2A, SAMD4A, EHBP1, AGAP1, ASPH, ATXN1, RPL37A, MAGI2, RERE, INTS6, GPC6, PDLIM5, DTNA, RPS3, GMDS, APOA2, RPL31, GAPDH, VEGFA, PLOD2, GK, TAS2R14,
APOC1, HIVEP2, KDM4C, HDAC4, ZHX2, TIMP1, DST, ARHGAP26, SIPA1L1, ROBO1, CHST15, RPS12, MALRD1, RPS17, NABP1, RUNX1, CP, TNS1, ZFAND3, NPAS2, MBNL2, SPIRE1, RIGI, ABTB2, ATP2B1,
NDRG1, FAM13A, GLS2, DCBLD2, RPL13A, RPS13, RBM39, CNOT1, ZRANB1, GOLGB1, ZBTB20, IARS1, FKTN, PUM2, RPS19, ATP10A, RPL7A, SNTB1, RALY, LRMDA, ERN1, SUPT3H, FAM53C, GRB10, MAML2,
ETFB, WWC2, PEAK1, EPAS1, STK17A, CRIM1, PRDM2, ARHGAP21, DDX17, STC2, RPS10, PCCA, SLC9A1, RPS6KA3, PTPRM, PTPRN2, SERINC5, RPLP2, PTPRG, BBX, SRGAP1, UBE2D1, ABHD3, MYO6, ANO6
